Set: Osimertinib (mesylate)_NCI-H1792
Species: Homo sapiens
Database: Harmonizome dataset Tahoe Therapeutics Tahoe 100M Perturbation Atlas
Description: Osimertinib (mesylate) perturbation in NCI-H1792 cell line (Tahoe Therapeutics)
Set type: drug perturbation
Association: gene-drug perturbation associations by differential expression of gene following drug perturbation
Measurement: gene expression by RNA-seq

Increased expression (100):
- AKAP12 (A-kinase anchoring protein 12)
- FTH1 (ferritin heavy chain 1)
- IGFBP3 (insulin like growth factor binding protein 3)
- KDM3A (lysine demethylase 3A)
- CD55 (CD55 molecule (Cromer blood group))
- EEF2 (eukaryotic translation elongation factor 2)
- GOLGA4 (golgin A4)
- HSP90AB1 (heat shock protein 90 alpha family class B member 1)
- BASP1 (brain abundant membrane attached signal protein 1)
- PCBP2 (poly(rC) binding protein 2)
- NPM1 (nucleophosmin 1)
- MYH9 (myosin heavy chain 9)
- DSCAM (DS cell adhesion molecule)
- PPP1R15A (protein phosphatase 1 regulatory subunit 15A)
- TMSB4X (thymosin beta 4 X-linked)
- SMAD3 (SMAD family member 3)
- BHLHE40 (basic helix-loop-helix family member e40)
- VEGFA (vascular endothelial growth factor A)
- NAMPT (nicotinamide phosphoribosyltransferase)
- ATP13A3 (ATPase 13A3)
- RBM39 (RNA binding motif protein 39)
- PPFIBP1 (PPFIB scaffold protein 1)
- FAM20C (FAM20C golgi associated secretory pathway kinase)
- GFPT2 (glutamine--fructose-6-phosphate transaminase 2)
- HIVEP2 (HIVEP zinc finger 2)
- CHD1 (chromodomain helicase DNA binding protein 1)
- HNRNPA1 (heterogeneous nuclear ribonucleoprotein A1)
- RPS2 (ribosomal protein S2)
- RNF145 (ring finger protein 145)
- ERRFI1 (ERBB receptor feedback inhibitor 1)
- FAM107B (family with sequence similarity 107 member B)
- ADM (adrenomedullin)
- PALM2AKAP2 (PALM2 and AKAP2 fusion)
- CCNY (cyclin Y)
- PRRC2C (proline rich coiled-coil 2C)
- TRIO (trio Rho guanine nucleotide exchange factor)
- SFTPA2 (surfactant protein A2)
- COPA (coat protein complex I subunit alpha)
- MARS1 (methionyl-tRNA synthetase 1)
- CANX (calnexin)
- AMPD3 (adenosine monophosphate deaminase 3)
- HNRNPU (heterogeneous nuclear ribonucleoprotein U)
- APP (amyloid beta precursor protein)
- CTNND1 (catenin delta 1)
- FAM13A (family with sequence similarity 13 member A)
- LRRFIP2 (LRR binding FLII interacting protein 2)
- EIF3B (eukaryotic translation initiation factor 3 subunit B)
- PJA2 (praja ring finger ubiquitin ligase 2)
- NEDD4L (NEDD4 like E3 ubiquitin protein ligase)
- SRRM2 (serine/arginine repetitive matrix 2)
- LUC7L3 (LUC7 like 3 pre-mRNA splicing factor)
- ABTB2 (ankyrin repeat and BTB domain containing 2)
- KIF5B (kinesin family member 5B)
- OS9 (OS9 endoplasmic reticulum lectin)
- ITGB1 (integrin subunit beta 1)
- TOP2B (DNA topoisomerase II beta)
- EIF3A (eukaryotic translation initiation factor 3 subunit A)
- TTC3 (tetratricopeptide repeat domain 3)
- YEATS2 (YEATS domain containing 2)
- HNRNPH1 (heterogeneous nuclear ribonucleoprotein H1)
- CHIC2 (cysteine rich hydrophobic domain 2)
- ARIH1 (ariadne RBR E3 ubiquitin protein ligase 1)
- HNRNPDL (heterogeneous nuclear ribonucleoprotein D like)
- CEP250 (centrosomal protein 250)
- ANKRD36 (ankyrin repeat domain 36)
- ELL2 (elongation factor for RNA polymerase II 2)
- ANKRD11 (ankyrin repeat domain 11)
- BRD2 (bromodomain containing 2)
- GDI2 (GDP dissociation inhibitor 2)
- ARHGAP5 (Rho GTPase activating protein 5)
- PITPNC1 (phosphatidylinositol transfer protein cytoplasmic 1)
- RPS3 (ribosomal protein S3)
- DNAJC5 (DnaJ heat shock protein family (Hsp40) member C5)
- ZC3H11A (zinc finger CCCH-type containing 11A)
- RAB8B (RAB8B, member RAS oncogene family)
- GOLGA3 (golgin A3)
- MAFK (MAF bZIP transcription factor K)
- NIPBL (NIPBL cohesin loading factor)
- SUN1 (Sad1 and UNC84 domain containing 1)
- ZEB2 (zinc finger E-box binding homeobox 2)
- EIF4H (eukaryotic translation initiation factor 4H)
- SUPT5H (SPT5 homolog, DSIF elongation factor subunit)
- EIF1 (eukaryotic translation initiation factor 1)
- EIF3E (eukaryotic translation initiation factor 3 subunit E)
- RPL3 (ribosomal protein L3)
- MACF1 (microtubule actin crosslinking factor 1)
- LAMB3 (laminin subunit beta 3)
- SPAG9 (sperm associated antigen 9)
- ENO2 (enolase 2)
- KANSL3 (KAT8 regulatory NSL complex subunit 3)
- PID1 (phosphotyrosine interaction domain containing 1)
- MINDY2 (MINDY lysine 48 deubiquitinase 2)
- MEMO1 (mediator of cell motility 1)
- EIF4B (eukaryotic translation initiation factor 4B)
- CIB1 (calcium and integrin binding 1)
- CNOT12 (CCR4-NOT transcription complex subunit 12)
- WDR43 (WD repeat domain 43)
- PICALM (phosphatidylinositol binding clathrin assembly protein)
- ATF4 (activating transcription factor 4)
- PNISR (PNN interacting serine and arginine rich protein)

Decreased expression (100):
- GAPDH (glyceraldehyde-3-phosphate dehydrogenase)
- PDE4D (phosphodiesterase 4D)
- VIM (vimentin)
- FTL (ferritin light chain)
- PHLDA1 (pleckstrin homology like domain family A member 1)
- GPRC5A (G protein-coupled receptor class C group 5 member A)
- GPC6 (glypican 6)
- FNDC3B (fibronectin type III domain containing 3B)
- ITGA2 (integrin subunit alpha 2)
- HMGA1 (high mobility group AT-hook 1)
- EDIL3 (EGF like and discoidin domains 3)
- NDRG1 (N-myc downstream regulated 1)
- PDIA3 (protein disulfide isomerase family A member 3)
- PABPC1 (poly(A) binding protein cytoplasmic 1)
- P4HB (prolyl 4-hydroxylase subunit beta)
- MARCKS (myristoylated alanine rich protein kinase C substrate)
- SOD2 (superoxide dismutase 2)
- CDCP1 (CUB domain containing protein 1)
- NRP1 (neuropilin 1)
- IMMP2L (inner mitochondrial membrane peptidase subunit 2)
- HMGA2 (high mobility group AT-hook 2)
- MT2A (metallothionein 2A)
- MAP1B (microtubule associated protein 1B)
- FN1 (fibronectin 1)
- RBMS3 (RNA binding motif single stranded interacting protein 3)
- TMSB10 (thymosin beta 10)
- POTEF (POTE ankyrin domain family member F)
- ERO1A (endoplasmic reticulum oxidoreductase 1 alpha)
- EGR1 (early growth response 1)
- MAML2 (mastermind like transcriptional coactivator 2)
- PKM (pyruvate kinase M1/2)
- NRG1 (neuregulin 1)
- ASPH (aspartate beta-hydroxylase)
- MAP1LC3B (microtubule associated protein 1 light chain 3 beta)
- DDIT3 (DNA damage inducible transcript 3)
- HSP90B1 (heat shock protein 90 beta family member 1)
- RPS6 (ribosomal protein S6)
- IER3 (immediate early response 3)
- SCD (stearoyl-CoA desaturase)
- RAD51B (RAD51 paralog B)
- DPYD (dihydropyrimidine dehydrogenase)
- PNPT1 (polyribonucleotide nucleotidyltransferase 1)
- SYT1 (synaptotagmin 1)
- TFPI (tissue factor pathway inhibitor)
- ACTR2 (actin related protein 2)
- KCNMA1 (potassium calcium-activated channel subfamily M alpha 1)
- TBC1D5 (TBC1 domain family member 5)
- FUT8 (fucosyltransferase 8)
- RPL34 (ribosomal protein L34)
- CCNI (cyclin I)
- ATXN1 (ataxin 1)
- DST (dystonin)
- RPLP0 (ribosomal protein lateral stalk subunit P0)
- TANC2 (tetratricopeptide repeat, ankyrin repeat and coiled-coil containing 2)
- UBC (ubiquitin C)
- S100A10 (S100 calcium binding protein A10)
- CDH2 (cadherin 2)
- USP34 (ubiquitin specific peptidase 34)
- IL6ST (interleukin 6 cytokine family signal transducer)
- RPS25 (ribosomal protein S25)
- UBA6 (ubiquitin like modifier activating enzyme 6)
- EIF2AK2 (eukaryotic translation initiation factor 2 alpha kinase 2)
- MRPS6 (mitochondrial ribosomal protein S6)
- ANTXR2 (ANTXR cell adhesion molecule 2)
- DLG1 (discs large MAGUK scaffold protein 1)
- CA12 (carbonic anhydrase 12)
- PTK2 (protein tyrosine kinase 2)
- PLEKHA5 (pleckstrin homology domain containing A5)
- TXNRD1 (thioredoxin reductase 1)
- BABAM2 (BRISC and BRCA1 A complex member 2)
- TMEM123 (transmembrane protein 123)
- RPS24 (ribosomal protein S24)
- ANKRD28 (ankyrin repeat domain 28)
- TMEM263 (transmembrane protein 263)
- STAT1 (signal transducer and activator of transcription 1)
- JMJD1C (jumonji domain containing 1C)
- CUX1 (cut like homeobox 1)
- PARP8 (poly(ADP-ribose) polymerase family member 8)
- WDPCP (WD repeat containing planar cell polarity effector)
- ESCO1 (establishment of sister chromatid cohesion N-acetyltransferase 1)
- S100A6 (S100 calcium binding protein A6)
- IFI6 (interferon alpha inducible protein 6)
- PTGS2 (prostaglandin-endoperoxide synthase 2)
- SEMA3C (semaphorin 3C)
- CD44 (CD44 molecule (IN blood group))
- TPST1 (tyrosylprotein sulfotransferase 1)
- COXFA4L3 (cytochrome c oxidase associated subunit FA4L3)
- ZFP36L1 (ZFP36 like 1 zinc finger CCCH-type)
- PFN1 (profilin 1)
- UGCG (UDP-glucose ceramide glucosyltransferase)
- RGS17 (regulator of G protein signaling 17)
- VDAC1 (voltage dependent anion channel 1)
- PAPPA (pappalysin 1)
- GNAS (GNAS complex locus)
- RPS23 (ribosomal protein S23)
- GNGT1 (G protein subunit gamma transducin 1)
- RPL28 (ribosomal protein L28)
- RPS21 (ribosomal protein S21)
- TCF12 (transcription factor 12)
- PFKFB4 (6-phosphofructo-2-kinase/fructose-2,6-biphosphatase 4)
